Set: GSE208141,GSE208142 2 V 3 COCAINE MOUSE
Species: Mus musculus
Database: Enrichr library RummaGEO DrugPerturbations 2025
Study: GSE208141, GSE208142
Set type: genes differentially expressed after treatment with a drug or compound
Resource: https://rummageo.com/

Up-regulated or higher (186):
Acin1, Adora1, Akap12, Anapc13, Apoe, Arhgap23, Arhgap39, Arhgdia, Arhgef10, Arhgef19, Arid4a, Arid5b, Arl3, Arrdc2, Atf6b, Atn1, Atp1b2, Atp5if1, Atp5me, Atp5mf, Atp5pf, Bcl6, Bcl7a, Bcl9l, Brd4,
Brd7, Ca2, Ccdc124, Ccdc181, Cdk11b, Cebpb, Cend1, Cep19, Cfdp1, Chgb, Clip3, Cnot3, Cntfr, Cox5b, Cox6a2, Cryab, Csdc2, Csnk1e, Ctdnep1, Cwc15, Daam2, Ddit3, Dexi, Dhx38, Dnajc8,
Dnm1, Dynlrb1, Edf1, Eif3a, Eif3h, Eif4g3, Eif5b, Errfi1, Evl, Fa2h, Fam107a, Fam184a, Fam222b, Fbrs, Fkbp2, Foxi3, Fth1, Gbf1, Gng3, Golga2, Golga4, Gps2, Grm2, Gsg1l, Gtf2f1,
Hcfc1r1, Hdac6, Hddc3, Hip1, Hnrnpab, Hsp90ab1, Igfbp5, Iglon5, Ik, Ina, Inf2, Inpp5j, Itpk1, Khdrbs3, L1cam, Llph, Map3k13, Mbd2, Mia3, Mideas, Mphosph8, Mrpl20, Mrpl38, Mtnr1b, Myrf,
Ndrg1, Ndufa12, Ndufa3, Nsrp1, Nudc, Nudt14, Nudt9, Pcdhgc4, Pcp4l1, Pdap1, Pdk2, Pdxp, Per2, Pianp, Plekhf1, Plekhh1, Plin4, Pmvk, Pnn, POM121C, Ppargc1b, Ppp1r13b, Prkaca, Prr13, Prrt1,
Ptprm, R3hdm2, Rab7, Ralgds, Rcan2, Rgma, Ripply1, Rnasek, Rnf220, Rnpepl1, Rpl21, Rpl24, Rpl28, Rpl7a, Rrbp1, S1pr1, Sart1, Scyl1, Sez6l2, Sf3a2, Sf3b2, Sf3b4, Sfr1, Shd, Slc25a23,
Smarca4, Smc1a, Sncb, Snrpa, Sorbs3, Sox10, Sox12, Spen, Srsf4, Ssbp4, Stmn4, Syn1, Tacc2, Taok3, Thrap3, Tjp1, Tlcd3b, Tmem151a, Tmem184b, Tmsb10, Tnip1, Tomm34, Tpm3, Ttyh2, Ubald1,
Ubap2, Ube2m, Usp54, Wipf3, Ybx1, Zc3h13, Zc3h4, Zfp385a, Zfp532, Sp2, Zyx

Down-regulated or lower (44):
- Armc1 (armadillo repeat containing 1)
- Brwd1 (bromodomain and WD repeat domain containing 1)
- Cdc50a (cell division cycle 50 P4-ATPase accessory subunit A)
- Cnot6l (CCR4-NOT transcription complex, subunit 6-like)
- Cul5 (cullin 5)
- Dcun1d5 (defective in cullin neddylation 1 domain containing 5)
- Ddx3x (DEAD box helicase 3, X-linked)
- Dmxl1 (Dmx-like 1)
- Dok6 (docking protein 6)
- Eif4b (eukaryotic translation initiation factor 4B)
- Eif5 (eukaryotic translation initiation factor 5)
- Fastkd2 (FAST kinase domains 2)
- Galnt13 (polypeptide N-acetylgalactosaminyltransferase 13)
- Hectd2 (HECT domain E3 ubiquitin protein ligase 2)
- Ireb2 (iron responsive element binding protein 2)
- Ivns1abp (influenza virus NS1A binding protein)
- Lin7c (lin-7 homolog C, crumbs cell polarity complex component)
- Lnpep (leucyl/cystinyl aminopeptidase)
- Lrp1b (low density lipoprotein-related protein 1B)
- Map3k2 (mitogen-activated protein kinase kinase kinase 2)
- Mars2 (methionine-tRNA synthetase 2 (mitochondrial))
- Mob1b (MOB kinase activator 1B)
- Pign (phosphatidylinositol glycan anchor biosynthesis, class N)
- Pnpla8 (patatin-like phospholipase domain containing 8)
- Prpf40a (pre-mRNA processing factor 40A)
- Pum2 (pumilio RNA-binding family member 2)
- Purb (purine rich element binding protein B)
- Rc3h2 (ring finger and CCCH-type zinc finger domains 2)
- Sar1b (secretion associated Ras related GTPase 1B)
- Shprh (SNF2 histone linker PHD RING helicase)
- Slc4a7 (solute carrier family 4, sodium bicarbonate cotransporter, member 7)
- Stt3a (STT3, subunit of the oligosaccharyltransferase complex, homolog A (S. cerevisiae))
- Thoc1 (THO complex 1)
- Tmem47 (transmembrane protein 47)
- Trim23 (tripartite motif-containing 23)
- Ttbk2 (tau tubulin kinase 2)
- Ubr1 (ubiquitin protein ligase E3 component n-recognin 1)
- Ubxn7 (UBX domain protein 7)
- Uhmk1 (U2AF homology motif (UHM) kinase 1)
- Usp14 (ubiquitin specific peptidase 14)
- Usp34 (ubiquitin specific peptidase 34)
- Usp9x (ubiquitin specific peptidase 9, X chromosome)
- Vps35 (VPS35 retromer complex component)
- Xpo4 (exportin 4)
